BRD-K60067222_-666_A375_6.0_h_10.0_um
Homo sapiens, Harmonizome dataset LINCS L1000 CMAP Signatures of Differentially Expressed Genes for Small Molecules

Set type: small molecule perturbation
Association: gene-small molecule associations by differential expression of gene following small molecule perturbation
Measurement: gene expression by L1000 assay

Increased expression (47):
1060P11.3, ABCC3, ALOX5AP, AMIGO2, ANXA1, ANXA4, ARHGAP29, BEX1, CA12, CA2, CD24, CLC, CRABP2, CYB5A, DHRS3, DRAM1, EEF1A2, FTH1, GDF15, GSN, HBB, HLA-DQA1, IER3, IL1B, KCNJ2,
KRT18, LGALS1, LGALS4, LIMCH1, LYZ, MCAM, MLF1, NMU, PLS1, PRAME, PRKACB, RGCC, RGS2, RNASE1, S100A4, SEL1L3, SLC35F2, SLC75A1, SMAD3, SOX9, TPD52L1, TSC22D1

Decreased expression (15):
- MRPS2 (mitochondrial ribosomal protein S2)
- OSBPL8 (oxysterol binding protein like 8)
- ARID4B (AT-rich interaction domain 4B)
- MCOLN1 (mucolipin TRP cation channel 1)
- ZEB1 (zinc finger E-box binding homeobox 1)
- AIM2 (absent in melanoma 2)
- CEP350 (centrosomal protein 350)
- NOTCH2NLA (notch 2 N-terminal like A)
- CCND2 (cyclin D2)
- CTPS1 (CTP synthase 1)
- EGFR (epidermal growth factor receptor)
- DICER1 (dicer 1, ribonuclease III)
- NOTCH2 (notch receptor 2)
- CBLB (Cbl proto-oncogene B)
- CELF2 (CUGBP Elav-like family member 2)
